# FGFR1 knockdown 96h HCC515

Organism: Homo sapiens
Source: Enrichr library L1000 Kinase and GPCR Perturbations
Set type: genes differentially expressed after knockdown, knockout, mutation or overexpression of the named gene
Resource: https://clue.io/

Up-regulated or higher (300):
AAR2, ABCC8, ABCG5, ABL2, ABT1, ACBD4, ACTR1A, ACVR1B, AFF1, AGAP2, AGL, AHDC1, AKAP13, ALK, ARHGAP1, ARSD, ASH1L, ATG13, AVPR2, BAP1, BMP10, BRF1, BRSK2, C5AR2, C6orf120,
CACNA1G, CAMK1D, CAPN6, CAV3, CCDC40, CCDC82, CCNK, CCZ1, CDK5R2, CDON, CFAP410, CHRM4, CHRNA4, CHRND, CLUHP3, COQ8B, CPNE6, CPVL, CRTC1, CRYBA1, CSN2, CSTPP1, CTDSP2, CTDSPL, CYP4A22,
DBF4B, DDX27, DDX28, DGKQ, DHRS12, DHX29, DMD, DMPK, DMWD, DNAJB12, DST, DTNB, DTX3, DUSP7, DYNC1LI2, DYRK1B, EAPP, EDA, EDN2, EEF1AKMT2, EHMT2, ELN, ERICH1, ESRRB, FAAP24,
FAM184A, FAM186A, FAM215A, FGF18, FGF22, FGF8, FN3K, FOXB1, FOXD3, FOXL1, FSTL4, FZD7, FZD8, GADD45A, GCGR, GDAP1L1, GHITM, GJA4, GJC2, GMNN, GNAT1, GNGT1, GPER1, GPKOW, GPR132,
GPR137, GPR173, GPR32, GPR37L1, GPR4, GRIA1, GRIP1, GTPBP1, GUCY1A2, GUK1, H1-1, H1-5, H2AC13, H2BC14, H2BC15, H2BC3, H3C7, H4C4, H4C8, HCG9, HCRTR1, HIC1, HIF3A, HMGCR, HOXB8,
HOXD12, HPS6, HS3ST3B1, HSF2BP, HTR1A, ICAM1, IGF2-AS, IGF2R, IKZF4, IL3, IQSEC3, IRF5, ITGA2, ITGA9, ITGB1, KCNC1, KCNJ9, KCNQ1DN, KIAA0087, KRT35, KSR1, LBX1, LIM2, LINC00597, LMX1B,
LOC100294145, LOC100507284, LOC100507630, LOC400084, LOC440792, LOC729799, LPIN2, LRCH4, LSM14B, LTB4R, LY6G6D, LY6G6E, LZTS1, MAFB, MAGEC3, MAP4K2, MARK2, MED27, MLLT10, MPL, MRTFA, MSI1, MTRF1L, MYCNOS, MYH15,
NAG18, NDOR1, NDUFS3, NDUFS4, NECTIN2, NEUROG1, NEUROG3, NFATC4, NKX6-1, NOVA2, NPHP4, NPY2R, NR5A1, NTN1, NUMB, OAZ2, OBSCN, ONECUT2, OPRL1, OPRM1, OR10H2, PAPPA2, PARP3, PARVA, PATJ,
PCBP3, PCDHA3, PCDHA5, PCYT1B, PDE9A, PDK3, PDPK1, PFKFB4, PGM5, PHLPP1, PIK3R5, PKD1, PLSCR3, POPDC2, POU3F3, PRAMEF11, PRDM16, PRKN, PRR14, PRX, PSKH1, PTGER1, PTH1R, PTPN1, PTPN12,
RAB30, RALGAPA1, RASAL2, RCVRN, REEP2, RNF121, RNF31, RNF40, ROS1, RPL37, RS1, RSPH14, SBF1, SCARB1, SCN2B, SCRT1, SEC24D, SEMA3G, SGCB, SH3PXD2A, SHANK2, SHOX2, SKIL, SLC20A2, SLC22A17,
SLC25A42, SLC6A9, SLC9A2, SLC9A3, SLCO2A1, SLIT3, SMAD4, SMC3, SNAPC4, SNTB2, SOX1, SRC, SSTR1, ST3GAL5, ST8SIA3, STAT2, STAU1, TBX1, TBX2, TCP10L3, TFCP2L1, TLX3, TMEM115, TMEM40, TMT1A,
TNXB, TP53AIP1, TP53BP1, TRAPPC9, TUB, TUBGCP2, TULP1, TUT1, UCP1, UNKL, USH2A, USP22, VPS53, WBP1L, WDR59, WWOX, ZC3H7B, ZCCHC14, ZER1, ZNF205-AS1, ZNF614, ZNF764, ZNF768, ZNF771, ZSWIM1

Down-regulated or lower (300):
ABCD4, ABHD17B, ACRV1, ADAM18, ADAM20, ADAM7, ADAMTS20, ADISSP, AKAP4, AKIRIN2-AS1, ALOXE3, AMELX, AMOT, ANKRD26, ANKRD34C, ANKRD7, ANKS1B, ARIH1, ARMC7, ASF1B, ATF7, ATG10, ATP6V1G2, ATXN2L, B3GNT3,
BIRC5, BNIP1, BPNT1, BTRC, C9orf40, CCDC144A, CCR8, CDC14A, CDH8, CENPM, CEP290, CEP97, CHAC1, CHAF1A, CHRNB3, CIITA, CLEC4M, CLTC, CNGB3, CNTNAP3B, COG2, COLGALT1, COPS5, CRADD, CRISP1,
CRYBA4, CRYGA, CTAGE1, CUL3, CYLC1, CYLC2, CYTH3, DCLK2, DEFB126, DHODH, DIAPH2-AS1, DMC1, DNAH3, DNAJC13, DNM2, DPY19L1P1, EDDM3A, EFCAB6, EHMT1, EIF5, ELK4, EPHA5, EPO, EPPIN, ETAA1,
EXT1, F2RL3, FAABTP, FAM135A, FAM13C, FAM149B1, FAM66D, FBXO22, FLJ11710, FMO6P, FRAS1, GDNF, GEMIN8, GFM1, GJA9, GPATCH4, GPR12, GPR31, GPR45, GPX5, GRM7, GTF2A1, GTPBP3, GUF1, H2AP,
H4C6, HOXB2, HOXC11, HSPA12A, IFNA10, IFNA14, IFNA16, IFNA4, IFNA6, IFNA7, IGH, IGHG1, IGKV1D-8, IGLV6-57, IL17A, IL33R, KANSL1L, KANSL3, KCNA4, KIAA1654, KLHL22, KLK15, KNL1, KRT18, KRTAP4-7,
KRTAP5-9, LHCGR, LINC00474, LMAN1L, LOC100128640, LOC100130741, LOC100131298, LOC284244, LRRC37BP1, LUC7L2, LYRM9, LYZL6, MAU2, MBTPS2, MCF2, MEFV, MMP17, MORC1, MRM1, MRPL20, MS4A2, MSH4, MTNAP1, MTNR1B, N4BP2L1,
N4BP2L2-IT2, NAA11, NCBP1, NDUFAF5, NIPSNAP3B, NOS1, NOS2, NOX3, NPHP1, NPPA, NPTX2, NR2C1, NR2F6, NRF1, NSUN7, NUP54, NVL, OR11A1, OR12D2, OR2B2, OR2J2, OR2J3, OR2W1, OR7E24, ORC1,
OXLD1, PACC1, PAPOLG, PAX3, PAX4, PCDHB17P, PDPR, PEX5L, PGK2, PIGF, PIGV, PIWIL2, PKNOX2, PNO1, POU6F1, PPARA, PREX2, PRKAA2, PRO2012, PRPS1L1, PURG, PVT1, RAB28, RAD51D, RAD54B,
RBM34, RFC1, RGS7, RHBDD3, RIT2, RNF14, RNF32, RPL27, RPL30, RPL5, RPLP1, RPS14, RPS15A, RPS28, RPS3A, SCAND2P, SCLY, SDK2, SENP7, SETD3, SGPL1, SH2D3A, SH2D3C, SH3TC2, SKAP1,
SLC12A4, SLC15A1, SLC19A4P, SLC25A30, SLC2A11, SLC30A4, SLC30A5, SLC38A2, SLC39A9, SLC43A1, SLC5A12, SLC5A7, SLC7A4, SLC7A5, SLITRK2, SMIM2, SMIM7, SP2, SPAG11B, SPDEF, SSBP1, SSX3, ST3GAL6, STAMBPL1, STRADA,
SYDE1, TAAR2, TAAR3P, TAF4, TAS2R13, TAS2R7, TBC1D29P, TBL1Y, TBX10, TBX4, TCP11, TEDAR, TENT4A, TFCP2, TIMM44, TMEM144, TOP3A, TPMT, TRAV8-3, TRGV5, TRIM48, TRIM62, TRMT5, TRPC4, TYMS,
UBE3A, UNC93A, USP24, USP34, USP49, USP53, VIM, VPS13D, VPS33A, WNT8B, WSCD2, YIF1B, ZCCHC4, ZDHHC17, ZFP2, ZIC4, ZKSCAN8, ZNF208, ZNF234, ZNF287, ZNF480, ZNF574, ZNF646, ZSCAN12, ZSCAN5A
